Gene set: BF-26-MB27_10uM
Species: Homo sapiens
Database: Harmonizome dataset NIBR DRUG-seq U2OS MoA Box Gene Expression Profiles
Description: Dose=10uM, Izorlisib, Phosphatidylinositol 3-Kinase gamma (PI3Kgamma) Inhibitors;Phosphatidylinositol 3-Kinase beta (PI3Kbeta) Inhibitors;Phosphatidylinositol 3-Kinase alpha (PI3Kalpha) Inhibitors targeting PIK3CA, PIK3CB, PIK3CG (Novartis, 49784945)
Link: https://pubchem.ncbi.nlm.nih.gov/compound/49784945
Set type: drug perturbation
Association: gene-drug perturbation associations by differential expression of gene following drug perturbation
Measurement: gene expression by RNA-seq

Increased expression (319):
MT2A, RPL3, VIM, RPL19, RACK1, EEF1D, IL18, TIMP1, NPC2, NNMT, RPL7A, RPL37, MT1E, RPL13A, IMPDH2, RPL12, RPLP2, RPS2, RPL23, RSL24D1, NOP53, RPL28, UBA52, PMEPA1, NBEAL1,
CCN2, POLR1D, ACTG1, EIF3D, TMSB10, IGFBP7, PCBP2, GLRX, RPS11, RPS9, RPL10A, RPL27A, RPL9, KISS1, KRT17, CAV1, RPL32, AMIGO2, RPL4, RPL34, KRT18, RPL26, RPL38, PFDN5, RPLP1,
EIF3K, RPL14, ESM1, FAU, EIF1, RPS8, RPS19, RPS24, RPL5, RPL31, RPL36, RPS4X, RPS28, RPS13, PPP3CA, ITM2C, MRPL13, C5orf46, EIF3L, RPS27A, EDN1, MAGED2, C19orf33, SLC25A6, CD44,
MYL12A, CST3, RPL15, MYL12B, RPS18, NME1-NME2, RPL29, TXNIP, ZNF581, RPL6, RPL41, RPL11, RPS21, TAGLN, RPS27, RPS25, RPS15, SLC25A3, RPL35A, HNRNPA1, RPS7, EIF3H, RPL30, PRDX5, MXI1,
RPL35, BLOC1S1, ETHE1, UBC, UBXN1, CHURC1-FNTB, GRN, BEX2, INHBA, TPT1, UBALD2, RPL8, S100A6, ERGIC3, RPL22, RPS12, EEF1B2, RPS15A, RPS17, VSTM1, YPEL3, COL4A2, IER3, CLPTM1L, ITGB5,
SLC25A5, RBMS2, TSTD1, CASP4, RPS3A, PHC2, MDK, GABARAPL1, IFITM3, SERPINE1, HDAC5, RPL36AL, RPS6, YIPF3, SSR4, CATSPER1, SNRPD2, ARHGEF28, ANKRD1, C1orf50, ABTB1, SSR3, MPG, HMGA1, GAS6,
SRI, SQSTM1, COX6B1, CTSF, RPS5, HRNR, RPL18A, RPS16, RPS10, EIF3F, TMEM45A, RPL7, SAT2, RPS3, ATP5MC2, FST, MZT2A, SYTL3, YPEL1, RNASEH2A, EMP1, APEX1, LETMD1, MAFF, MT1H,
NATD1, POLL, VGLL3, EVA1A, EIF3M, PLEC, CITED2, ETV4, SERPING1, MYL6B, THBS1, PCLO, C6orf15, GMFG, PSME1, PABPC1, LRP10, CYTL1, SERF2, IER5L, GPC4, DUSP12, FRMD6, SNAPC1, PRR16,
COX4I1, ING4, RPL17-C18orf32, ABLIM1, RPS20, ACD, VMP1, SYF2, KIFAP3, TGFB1I1, ZNF853, GOLT1A, ATRAID, POLD4, NEDD9, PCID2, VAT1, NOB1, PPP1R15A, PLAU, FBL, DNMBP, GRHPR, RBMX, NOA1,
ZNF90, EEF1A1, TMEM101, CRTAP, CCNI, WIPI2, CSTB, SLC41A3, OST4, COMMD6, AKR1A1, CTDSP2, MAP3K7CL, PSMG2, IFITM2, ID1, TIMP2, FAM24B, BTN3A3, YBX3, LTA4H, COMTD1, TXNRD2, HIGD2A, NDRG1,
TKTL1, SAA2, ZFP36L1, NACA, NACA2, TRAPPC6A, LRRC8A, MGST3, BOK, CHIC2, JMY, PSMD4, MIF4GD, GADD45B, NBR1, FBXO32, RFTN1, RPS23, CD63, COX7C, MIMS2, BTBD2, APLP2, CSNK2B, TMEM220,
GSTO1, CALCOCO1, IFNGR2, NDUFB4, WDR45, PEX10, CLIP3, WASF2, HEXA, ANTXR1, EIF3E, BIRC7, ERCC1, CLIC5, ATP5F1C, TUBA3E, ITCH, EXOSC5, RPLP0, CD59, GPR176, ANG, HLA-E, CREG1, TMEM258,
MFAP5, ZYX, ZNF33B, MOSPD3, PQBP1, COX5B, RPL37A, EBF4, TMEM123, PMPCB, TMEM256, CTDSP1, NPM1, RPL27, MAFK, HBP1, TGIF1, CCL3L1, LONP1

Decreased expression (400):
DDIT4, SCD, COTL1, JPT1, MTHFD2, DTYMK, DNAJC9, TPI1, PDLIM1, BIRC5, CENPM, DHRS2, MYBL2, TUBG1, FASN, HSPA1A, TUBB4B, CHAC1, RRM2, CCT7, CRABP2, PRDX1, PHGDH, UPP1, KRT75,
LOC112694756, MCM3, MTCH1, POP7, DNMT1, PGP, THY1, SDC1, TUBA1B, REXO2, DEF8, EIF4EBP1, GPC1, CYCS, POLR3K, FADS2, GSTM4, FEN1, NDUFAF8, MPP2, XRCC6, MELK, SDF2L1, ATP5MC1, DNAJA1,
EDN2, TMSB4X, HNRNPAB, LRR1, RANBP1, TFRC, SRSF2, ZWINT, TFDP1, PGK1, FKBP9, ECHS1, SH3D19, KRT10, DNAJC8, AP1M2, SUMO2, ENO1, TK1, RBM14-RBM4, ERG28, CALB2, CSE1L, GLS2, HSPB1,
ITGAE, CA12, LDHA, PFDN1, SNRNP25, PSAT1, HRCT1, NME1, SIVA1, HNRNPD, PPIF, KIF2C, HMGCS1, CDC6, HSP90AA1, TIMCC, TXNL4A, DHCR7, MAB21L4, NES, CDCA5, SREBF1, MCM7, TRIM16, CDKN3,
TACC3, ANAPC5, GPT2, UBE2C, CEBPG, TCF19, DHCR24, WDR62, MAGED1, PARP2, PSMD2, CCND3, MICOS10, PDXK, BUD31, PSMD8, TBCD, TUBB, CYB5A, SLC25A21, CYB5B, LCTL, PSMC3, NDUFS6, AFG3L2,
CDCA2, IRAK1, ADRM1, RAB7B, XPO1, SOAT2, HAUS8, FHOD1, PSMG3, CNOT9, DNAJC5, CCNE1, VCP, EDARADD, TOMM5, NEFL, KPNB1, HACD3, C11orf24, GPATCH4, NOP56, CENPX, UBL4A, STMN1, DNAJB1,
EIF2S2, NOLC1, GLO1, FANCA, KCNJ3, SNRPG, PSMC3IP, E2F1, TMEM37, E2F2, RRP36, NUDT15, MRPS34, VPS72, ACOT7, GJD3, POLR2E, EIF4A3, CRYAB, LMBR1, PDZD2, SACK1D, CDC45, EPHB3, MRPL49,
AP2S1, ICMT, TRIP13, FDFT1, USP5, MCM6, TIMP3, HNRNPA2B1, CDK4, NUDC, PSME3, HDGF, MYL6, HSD17B10, ADGRG1, TTF2, MPZL1, SRMS, MTHFD1, PRPF19, RHBDD2, MAGEA1, CUEDC1, PLCXD1, USP39,
ATOX1, AAGAB, P4HA2, CALM1, ARPC1B, CAPN2, LSM10, MPHOSPH6, UQCC2, CALU, SMG9, GNB1, OAZ1, SV2A, STRA6, NUP62, POLR2J, FKBP4, DYNLL1, MAP7D1, CLSPN, CRELD2, MRFAP1, HMX2, UQCRQ,
LAPTM4B, GINS4, TEDC2, SEC14L3, FOXP1, SUV39H1, RAP2B, PGAM4, TIMELESS, IDH3B, NCAPH2, SERPINH1, YWHAQ, TRA2B, AURKA, RANGAP1, MSMO1, UMPS, C1QTNF2, CKLF, PRELID1, AHSA1, SLC1A4, PDSS1, LRRC59,
TUBA3C, UBE2F, S1PR3, GINS2, POLA2, ASF1B, ANKRD11, PIK3R3, CHST6, NUP188, MRPL20, POP5, MVK, SLC3A2, SLC1A5, DPP9, ATP5PF, HSPE1, CNDP2, BUB1B, PSMB5, PUSL1, ITGB1BP1, KRT14, ATG5,
BOLA3, ORC6, MAPK1IP1L, PKMYT1, PSRC1, EFHD2, SNRPC, MCM5, PKM, ZCCHC17, IFT22, MLEC, UBE2L3, IER3IP1, PSMC5, PIKFYVE, NUDT16L1, TMEM126B, MID1IP1, RNF187, NTHL1, TAF6, MRPL12, EIF2S1, RFC5,
S100A4, UQCR10, SRSF3, BAIAP2, EIF5, CCNA2, TMEM106C, SLBP, ZWILCH, CALR, UBE2J2, LMNA, MEA1, DENR, CYB561, NXT1, RTCB, LPIN1, TIMM17A, DDX56, KDM1A, ING3, INCENP, PACSIN2, MAGEA3,
MGST1, PPP4R3A, ESCO2, ATG101, SLC6A9, KIF4A, PYCR3, PLCE1, TIMM8B, EIF4E2, CENPW, PSMD1, CNOT1, CNPY4, NEK6, RPS6KA1, LMNB2, TOMM40, KRT16, APLP1, ELAVL1, ALDH3A2, PHLDA1, DLGAP5, ARPC2,
DPP3, PLOD1, SF3B5, L1CAM, SMIM12, NDUFA9, UQCC3, HSPA9, FSCN1, DAG1, LSM7, GTF3C5, IDH1, PHLDA2, EIF5AL1, FAH, EIF6, SPAG5, SNRPB, DYNLL2, SAFB, EBNA1BP2, MAPRE1, GOT2, FANCD2,
LAMTOR5, PRPF4, PFN2, WDR76, TMPO, ATP6V0B, EIF3B, TCOF1, KIF23, IDI1, DKC1, RAD51C, EIF4G2, TAC4, POMZP3, DPH3, ACO1, MESD, CENPO, SRRT, CCDC127, STIP1, BAZ1B, HSPBP1, WASHC5
